# CRCGN014_HEPG2_24H:O23

Organism: Homo sapiens
Source: Harmonizome dataset Carcinogenome Chemical Perturbation Carcinogenicity Signatures
Set type: small molecule perturbation
Association: gene-small molecule perturbation associations by differential expression of gene following small molecule perturbation
Measurement: gene expression by L1000 assay

TCDD-dioxin 0.01 um perturbation at 24 h in HEPG2 (Carcinogenome)

Increased expression (43):
CHMP6, ABCC5, P4HTM, LYN, CRYZ, TIAM1, GNAI1, TXNRD1, SORBS3, LPGAT1, GPER1, HERC6, MAPKAPK5, RAP1GAP, NUDT9, HMOX1, TIPARP, RSU1, STAP2, LOC122526780, MVP, ID2, TIMM22, CHN1, ACOT9,
SQOR, RPP38, PFKL, CYTH1, NFKBIA, PLS1, CNPY3, CDC25B, FPGS, NFATC4, BMP4, HMG20B, UGDH, CEBPD, CGRRF1, TRADD, DUSP6, PUDP

Decreased expression (27):
GNAS, PLK1, CDC20, FHL2, SLC35F2, SLC5A6, NUP85, NCK1, PSRC1, RNF167, CEBPA, CPSF4, DDIT4, CCDC86, TLR4, CHI3L1, SLC25A13, ZMIZ1, C5, HYOU1, AURKB, ISOC1, MAPK13, AMDHD2, ALDOC,
CHKA, CDC37L1
